Organism: Homo sapiens
Source: Harmonizome dataset NIBR DRUG-seq U2OS MoA Box Gene Expression Profiles
Set type: drug perturbation
Association: gene-drug perturbation associations by differential expression of gene following drug perturbation
Measurement: gene expression by RNA-seq

Increased expression (1):
DNAJC8

Set: CB-10-UX80_0.01uM
Dose=0.01uM (Novartis)
